Organism: Mus musculus
Source: Enrichr library HDSigDB Mouse 2021
Set type: gene signatures collected for Huntington's disease research
Resource: https://www.hdinhd.org/

Genes (18):
- Capn3 (calpain 3)
- Carns1 (carnosine synthase 1)
- Cldn11 (claudin 11)
- Cndp1 (carnosine dipeptidase 1)
- Dbndd2 (dysbindin domain containing 2)
- Enpp2 (ectonucleotide pyrophosphatase/phosphodiesterase 2)
- Ermn (ermin, ERM-like protein)
- Folh1 (folate hydrolase 1)
- Gjb1 (gap junction protein, beta 1)
- Hhip (Hedgehog-interacting protein)
- Klk6 (kallikrein related-peptidase 6)
- Lpar1 (lysophosphatidic acid receptor 1)
- Mag (myelin-associated glycoprotein)
- Mobp (myelin-associated oligodendrocytic basic protein)
- Myrf (myelin regulatory factor)
- Opalin (oligodendrocytic myelin paranodal and inner loop protein)
- Rnase1 (ribonuclease, RNase A family, 1 (pancreatic))
- Tmem144 (transmembrane protein 144)

Gene set: Top 20 Oligodendrocyte-Enriched Genes PMID26060301
Study: PMID:26060301
